Organism: Homo sapiens
Source: Harmonizome dataset CMAP Signatures of Differentially Expressed Genes for Small Molecules
Set type: small molecule perturbation
Association: gene-small molecule associations by differential expression of gene following small molecule perturbation
Measurement: gene expression by microarray

Increased expression (99):
- ARL4C (ARF like GTPase 4C)
- CDKN2D (cyclin dependent kinase inhibitor 2D)
- PSMB9 (proteasome 20S subunit beta 9)
- RTN2 (reticulon 2)
- TUBA4A (tubulin alpha 4a)
- FYN (FYN proto-oncogene, Src family tyrosine kinase)
- MVP (major vault protein)
- SYT11 (synaptotagmin 11)
- LIMA1 (LIM domain and actin binding 1)
- TMSB15A (thymosin beta 15A)
- ZNF204P (zinc finger protein 204, pseudogene)
- DHRS2 (dehydrogenase/reductase 2)
- AHNAK2 (AHNAK nucleoprotein 2)
- ULBP2 (UL16 binding protein 2)
- GLDC (glycine decarboxylase)
- EFNA3 (ephrin A3)
- DLX2 (distal-less homeobox 2)
- NPC1 (NPC intracellular cholesterol transporter 1)
- ARMCX2 (armadillo repeat containing X-linked 2)
- STON1 (stonin 1)
- ELOVL4 (ELOVL fatty acid elongase 4)
- ZCCHC24 (zinc finger CCHC-type containing 24)
- PRPH (peripherin)
- OASL (2'-5'-oligoadenylate synthetase like)
- RGCC (regulator of cell cycle)
- GABARAPL1 (GABA type A receptor associated protein like 1)
- PCDH9 (protocadherin 9)
- KIF5C (kinesin family member 5C)
- TUFT1 (tuftelin 1)
- ST3GAL5 (ST3 beta-galactoside alpha-2,3-sialyltransferase 5)
- CRISPLD2 (cysteine rich secretory protein LCCL domain containing 2)
- CYLD (CYLD lysine 63 deubiquitinase)
- CORO1A (coronin 1A)
- FLRT3 (fibronectin leucine rich transmembrane protein 3)
- CXADR (CXADR cell adhesion molecule)
- TENT5C (terminal nucleotidyltransferase 5C)
- MMD (monocyte to macrophage differentiation associated)
- SELENOP (selenoprotein P)
- CALCOCO1 (calcium binding and coiled-coil domain 1)
- RPS6KA5 (ribosomal protein S6 kinase A5)
- RNASE4 (ribonuclease A family member 4)
- SERPINI1 (serpin family I member 1)
- WIPI1 (WD repeat domain, phosphoinositide interacting 1)
- DNAJC12 (DnaJ heat shock protein family (Hsp40) member C12)
- TXNIP (thioredoxin interacting protein)
- ADM (adrenomedullin)
- SOX9 (SRY-box transcription factor 9)
- DPYSL4 (dihydropyrimidinase like 4)
- FKBP1B (FKBP prolyl isomerase 1B)
- RGS2 (regulator of G protein signaling 2)
- MLF1 (myeloid leukemia factor 1)
- RNFT1 (ring finger protein, transmembrane 1)
- ZNF10 (zinc finger protein 10)
- CSRP2 (cysteine and glycine rich protein 2)
- NEAT1 (nuclear paraspeckle assembly transcript 1)
- ZDHHC11 (zDHHC palmitoyltransferase 11)
- ASAP3 (ArfGAP with SH3 domain, ankyrin repeat and PH domain 3)
- RUNDC3B (RUN domain containing 3B)
- SLC30A3 (solute carrier family 30 member 3)
- DNAJB4 (DnaJ heat shock protein family (Hsp40) member B4)
- KIF21B (kinesin family member 21B)
- EFNB3 (ephrin B3)
- DNAI7 (dynein axonemal intermediate chain 7)
- CLGN (calmegin)
- WDR19 (WD repeat domain 19)
- CEP112 (centrosomal protein 112)
- SIRT4 (sirtuin 4)
- HYAL1 (hyaluronidase 1)
- ANG (angiogenin)
- DNAJC6 (DnaJ heat shock protein family (Hsp40) member C6)
- RPL3L (ribosomal protein L3 like)
- GLRX (glutaredoxin)
- RAI2 (retinoic acid induced 2)
- PADI3 (peptidyl arginine deiminase 3)
- ALDOC (aldolase, fructose-bisphosphate C)
- PIK3CD (phosphatidylinositol-4,5-bisphosphate 3-kinase catalytic subunit delta)
- SH3GL3 (SH3 domain containing GRB2 like 3, endophilin A3)
- HEY1 (hes related family bHLH transcription factor with YRPW motif 1)
- GTF2B (general transcription factor IIB)
- GEM (GTP binding protein overexpressed in skeletal muscle)
- CYP46A1 (cytochrome P450 family 46 subfamily A member 1)
- SERPINB9 (serpin family B member 9)
- STXBP1 (syntaxin binding protein 1)
- FSCN1 (fascin actin-bundling protein 1)
- LYST (lysosomal trafficking regulator)
- GRK5 (G protein-coupled receptor kinase 5)
- PLAGL1 (PLAG1 like zinc finger 1)
- MAPRE2 (microtubule associated protein RP/EB family member 2)
- SERPINB5 (serpin family B member 5)
- EPOR (erythropoietin receptor)
- SAT1 (spermidine/spermine N1-acetyltransferase 1)
- RGL1 (ral guanine nucleotide dissociation stimulator like 1)
- ALCAM (activated leukocyte cell adhesion molecule)
- AAMDC (adipogenesis associated Mth938 domain containing)
- NME5 (NME/NM23 family member 5)
- TNFSF9 (TNF superfamily member 9)
- ACSBG1 (acyl-CoA synthetase bubblegum family member 1)
- CAVIN1 (caveolae associated protein 1)
- DIXDC1 (DIX domain containing 1)

Decreased expression (99):
- ACKR3 (atypical chemokine receptor 3)
- ADNP (activity dependent neuroprotector homeobox)
- AEN (apoptosis enhancing nuclease)
- AKAP8 (A-kinase anchoring protein 8)
- AMIGO2 (adhesion molecule with Ig like domain 2)
- AP5S1 (adaptor related protein complex 5 subunit sigma 1)
- ARHGEF10L (Rho guanine nucleotide exchange factor 10 like)
- BRINP3 (BMP/retinoic acid inducible neural specific 3)
- CASD1 (CAS1 domain sialic acid O acetyltransferase 1)
- CBFA2T3 (CBFA2/RUNX1 partner transcriptional co-repressor 3)
- CCND1 (cyclin D1)
- COA7 (cytochrome c oxidase assembly factor 7)
- COIL (coilin)
- CTCF (CCCTC-binding factor)
- CTDSP1 (CTD small phosphatase 1)
- CXCL12 (C-X-C motif chemokine ligand 12)
- DKK1 (dickkopf Wnt signaling pathway inhibitor 1)
- EFNA1 (ephrin A1)
- EGR3 (early growth response 3)
- EOGT (EGF domain specific O-linked N-acetylglucosamine transferase)
- EXOSC10 (exosome component 10)
- FJX1 (four-jointed box kinase 1)
- GABPA (GA binding protein transcription factor subunit alpha)
- GABPB1 (GA binding protein transcription factor subunit beta 1)
- GMEB1 (glucocorticoid modulatory element binding protein 1)
- GMEB2 (glucocorticoid modulatory element binding protein 2)
- GPR87 (G protein-coupled receptor 87)
- GPRC5C (G protein-coupled receptor class C group 5 member C)
- GTF2I (general transcription factor IIi)
- GTF2IRD1 (GTF2I repeat domain containing 1)
- HIVEP1 (HIVEP zinc finger 1)
- IFNGR2 (interferon gamma receptor 2)
- INHBB (inhibin subunit beta B)
- IRS1 (insulin receptor substrate 1)
- IRX5 (iroquois homeobox 5)
- ITPKC (inositol-trisphosphate 3-kinase C)
- KEAP1 (kelch like ECH associated protein 1)
- LMNB1 (lamin B1)
- LRFN4 (leucine rich repeat and fibronectin type III domain containing 4)
- LUC7L2 (LUC7 like 2, pre-mRNA splicing factor)
- LY6G5C (lymphocyte antigen 6 family member G5C)
- MCM9 (minichromosome maintenance 9 homologous recombination repair factor)
- MEPCE (methylphosphate capping enzyme)
- METTL1 (methyltransferase 1, tRNA methylguanosine)
- METTL16 (methyltransferase 16, RNA N6-adenosine)
- METTL8 (methyltransferase 8, tRNA N3-cytidine)
- MSL1 (MSL complex subunit 1)
- MYC (MYC proto-oncogene, bHLH transcription factor)
- NFIC (nuclear factor I C)
- NFKB1 (nuclear factor kappa B subunit 1)
- NHEJ1 (non-homologous end joining factor 1)
- NPY1R (neuropeptide Y receptor Y1)
- NRIP1 (nuclear receptor interacting protein 1)
- NUAK1 (NUAK family kinase 1)
- P2RY6 (pyrimidinergic receptor P2Y6)
- PHLDA3 (pleckstrin homology like domain family A member 3)
- PLK1 (polo like kinase 1)
- POGK (pogo transposable element derived with KRAB domain)
- PRR15L (proline rich 15 like)
- RASGRP1 (RAS guanyl releasing protein 1)
- RGS19 (regulator of G protein signaling 19)
- SETD1B (SET domain containing 1B, histone lysine methyltransferase)
- SFMBT1 (Scm like with four mbt domains 1)
- SLC29A2 (solute carrier family 29 member 2)
- SLC35F2 (solute carrier family 35 member F2)
- SLC6A14 (solute carrier family 6 member 14)
- SLC9A2 (solute carrier family 9 member A2)
- SMAGP (small cell adhesion glycoprotein)
- SMYD5 (SMYD family member 5)
- SNHG20 (small nucleolar RNA host gene 20)
- SPIN1 (spindlin 1)
- SREK1 (splicing regulatory glutamic acid and lysine rich protein 1)
- SRSF4 (serine and arginine rich splicing factor 4)
- STC2 (stanniocalcin 2)
- TBL1XR1 (TBL1X/Y related 1)
- TGIF1 (TGFB induced factor homeobox 1)
- TLCD3A (TLC domain containing 3A)
- TMEM268 (transmembrane protein 268)
- TNS3 (tensin 3)
- TOE1 (target of EGR1, exonuclease)
- TRAF5 (TNF receptor associated factor 5)
- TRIB3 (tribbles pseudokinase 3)
- TRIM8 (tripartite motif containing 8)
- TRPS1 (transcriptional repressor GATA binding 1)
- TSKU (tsukushi, small leucine rich proteoglycan)
- UBL4A (ubiquitin like 4A)
- UBXN8 (UBX domain protein 8)
- URGCP (upregulator of cell proliferation)
- XBP1 (X-box binding protein 1)
- YAP1 (Yes1 associated transcriptional regulator)
- YJU2 (YJU2 splicing factor homolog)
- ZBED1 (zinc finger BED-type containing 1)
- ZHX2 (zinc fingers and homeoboxes 2)
- ZIC1 (Zic family zinc finger 1)
- ZMIZ1 (zinc finger MIZ-type containing 1)
- ZNF239 (zinc finger protein 239)
- ZNF282 (zinc finger protein 282)
- ZNF692 (zinc finger protein 692)
- ZNF787 (zinc finger protein 787)

Gene list: trichostatin A-3462
